PKN1 knockdown 96h A549
Homo sapiens, Enrichr library L1000 Kinase and GPCR Perturbations

Set type: genes differentially expressed after knockdown, knockout, mutation or overexpression of the named gene
Resource: https://clue.io/

Up-regulated or higher (300):
CSGALNACT2, GRM7, SNX6, GAPDHS, TMEM183A, CCDC57, TRMT11, OAZ1, MYBPH, RPL27A, RRP7A, CNOT4, ROCK2, KDSR, CAP1, EEF1D, RFX5, NMT1, GLRX, GOSR1, POLR2J4, NME8, ADRA2B, CSDC2, LOC400084,
ATXN3, RBM34, MRPS31, RABEPK, AKAP3, CXCR4, WDR25, TLE6, REG1CP, OS9, AFF1, PLA2R1, TSPY1, HABP2, MYBPC3, AKAP8L, RPUSD2, PTTG2, ME1, SEMA4F, LMAN2L, AGO4, UBE2O, MAP1A, RARB,
SIN3B, TRPC3, RPL6, PSG7, RPS6, ZFHX2, RARS1, ZMYM4, DNASE2B, HSD11B1, CMKLR2, BTAF1, ADAP2, BTN2A2, RAB11FIP1, SLC7A4, ZNF140, VPS39, ZFR2, GPR45, CAMK2A, RAP2B, SSB, STAT6, REPS1,
C16orf95, RPL23AP7, PML, CASP2, PDCD1LG2, FLJ20712, GSTM5, GPATCH4, OPRK1, BCO1, TENT5A, CRK, HCFC1, SLC5A5, SLC12A4, FRMD4B, TSPAN2, FAT4, FBXW10B, ZSCAN9, RPL7, SLC10A1, NHLRC2, SMAD5-AS1, MAPK4,
ERP44, ZNF550, PCDHA9, SLC18A3, FES, FAM13C, EIF3M, DNAH2, AHI1, SUN1, SERPINA3, HDLBP, NOP14-AS1, CSPP1, ECE1, PROP1, CORT, CST2, TIAM2, DUSP6, ACKR2, C5AR2, LOC100506935, PCDHA5, MACROH2A2,
TAS2R1, SLC45A2, PAPPA2, RPL32, ZNF343, ABRAXAS2, HEXA, AEN, TECTA, HPR, OTUD4, PDE1C, CRIM1, HDC, HSD17B3, QSER1, PPID, THRB, YIPF6, EHD4, TXNIP, ERAP2, NALF2, SLCO1C1, ZNF292,
RRAS, LOC100130741, MAGEL2, TAF4B, TUBA8, MET, SERPINA5, PRAMEF12, SAR1A, DMRT1, SP100, CCT8L2, UTS2, ABHD18, COLGALT2, FAM76A, EIF3G, SYT12, ERCC4, USP29, MAGOH2P, SLFN12, ZFP30, SNAPC5, RBM17,
DHRS1, RNMT, CLBA1, UTP14A, LCT, TIPRL, ZNF44, LOC100287590, NECTIN1, NUP42, KLHL9, WSB1, NFKBIB, NPIPB3, CDC37, GRIN2B, SNCA, VPS4B, F2RL3, LPAL2, MCOLN3, PREX2, SNTB2, AGR2, SLC26A10P,
TTC21B, IL1RAPL2, GCKR, SLC17A4, AP1G2, TFCP2L1, DENND2B, PTPRG, SLC4A5, HMGN1, ZKSCAN5, TOB2, NDST4, LOC100130331, APOL2, SYN3, STEEP1, NFE2L2, KCNA10, HTATSF1, PCNX1, TNFRSF11B, IBTK, PCDHB8, SRPX2,
HOMER3, FAM234B, EIF3J, SPEF1, CBX4, KLKB1, SPACA9, ZNF671, TAP1, ZNF302, IL5RA, SHH, LOC399491, ITIH3, TAX1BP1, BMP8A, IL21, AGAP2, ANAPC13, NPDC1, RASGRF1, KCNQ3, ZNF770, PEX12, FARP1,
ANO2, HIVEP2, KLF6, MCTS1, TVP23B, CFTR, MTCH1, CLDN14, PSG3, STXBP6, SMR3A, ELOVL5, SLC49A3, GH1, TTLL4, FER1L4, IL6, GABRR2, IL22, MIEF1, COL21A1, CNTNAP1, PYHIN1, PIWIL2, PRRC2B,
ADCY6, SMNDC1, RPL37, ADCY9, PVT1, DRC11, AIMP2, SLC38A10, GPR107, RPS17, BST2, MFAP3L, QTMAN, CELA3A, MC2R, PHLPP1, OSBPL10, GON4L, KPNB1, RAB3GAP1, TFF3, CEP43, SERINC3, ACP1, TSN

Down-regulated or lower (300):
MYNN, H2AX, PCDHB6, ZNF208, UBXN2B, MRM1, TRAPPC3, UBE2G1, MGAT4B, FOXD3, RAB3GAP2, AMH, RRM2, ACADVL, KPLCE, SDHA, TUBGCP2, ASMTL-AS1, WT1-AS, DPF3, ABI2, NOX3, MAPK8, ZNF180, DAO,
INSRR, PLXNB1, ANK2, POLE, TMEM248, GRAP, TMEM126B, DCAKD, STMN1, FOXI1, UEVLD, KPNA2, PDX1, CREBBP, TIA1, ATP5F1C, EAF2, FOXM1, NCAPH2, NT5DC2, C22orf31, TULP1, ACOT8, PLIN2, CIDEB,
SLAMF1, CENPM, DBNDD1, BCAM, IDI1, UCHL5, FOXN1, FKBP6, SQSTM1, KMT5A, GLUD2, GP2, ECSIT, IFT81, HSPA6, ADGRF5, MLH1, EWSR1, DRD4, APPL1, CSTF1, RAX, HCRT, DYRK2, MYCBP2,
GOLGA7, LARS2, CLDN11, ABHD17B, CCDC30, PPP4R3A, CHST8, PSMB6, SLC16A5, PDIA2, SLC38A2, CACNG1, RBPJ, POU6F1, CRABP1, GDNF, BIRC5, CAND1, POLR3K, PRDM1, LFNG, RPS28, NRL, POU5F1P3, RPL3L,
MGAT5, DGKQ, DUSP26, NRBP1, SFI1, TOP3B, OLIG2, BORA, UPB1, CDH7, DLGAP5, NDUFA7, CAPN10, KCTD7, CLCN6, ATF1, NUP214, FEN1, CFAP45, RPP30, NTN1, GRTP1, RNASE6, PRDM8, PRRG2,
ERICH1, PRKCA, NCAPG2, HAPLN2, OPRL1, SCAMP5, VIPR2, SAV1, TMEM62, HMGB3P1, ATXN7L3B, KLHL22, SH3TC2, EPB41L4A, DNA2, LIM2, PFKFB1, THAP4, SLC5A2, CRYAA, NCR3, POLQ, SCGB1D2, TP53AIP1, HERC3,
UCP3, PTAFR, SNRNP25, DNAAF1, ESRRB, POLE2, GALR2, MATN1, DDX47, RTL8A, RAI1, NEUROD4, PIK3R5, CNGB3, TSSK1B, TNPO3, OTOF, ST8SIA5, CENPA, H2AZ1, ZBTB7B, CCDC9, KAT6A, FRMD8, PANX1,
ELP1, ABCC8, ZWINT, DHRS12, UNC5C, CTAGE9, GRK1, BCL2L10, TUBAL3, DERL2, FNDC8, NT5C, FOXJ1, DCTN5, NAA80, PIK3C3, HOXA2, CREBZF, TOE1, KRABD4, ZNF493, MYO10, CDKN2A-AS1, SMARCD1, CAPN5,
ZBTB24, CASQ1, DOCK9, CYP2R1, PRKCG, ALKBH4, ZNF257, BPNT1, MVD, PNPLA2, SMC2, ACTN4, PUF60, ERCC6L, POU5F1P4, FGF6, PDE6B, NUP37, DCAF15, KIF24, HMX1, MRM3, SLC37A4, KCNC2, CXCL13,
CDC42, CRABP2, CARM1, HOXA7, CR2, DUSP11, SLC38A1, CARTPT, OLAH, POLR2L, FBXO5, AKR7A2, RASSF7, SLC9A8, DRG2, TMEM80, GPR25, MELTF, NUP62CL, POLB, SHPK, WAPL, PTGER4, SLC33A1, H2AC11,
ANKEF1, DEGS1, HADHB, PPM1G, ANKRD26, KLF12, TIMELESS, PSD4, GJD2, SZRD1, NAALADL1, LHX5, RASA3, CD180, PFAS, MLEC, NTSR2, AOC1, BLOC1S1, FYCO1, PRDM5, PHOX2A, PHF7, CAPN2, PTPRD,
H2AC8, H3C6, PITX3, BLK, UMPS, KCNC1, TMPO, LGALS2, NIPBL, NRF1, PLA2G3, CEP164, NUP107, CAMTA1, COPS7B, BRCA1, USP24, UBE2D1, GNG3, TEKT2, WDR4, CD96, PDE6G, OBSCN, PLK4
